RPRD1B
Homo sapiens, CM4AI KOLF21J CRISPRi Gene Perturbation Atlas, Harmonizome

Up-regulated genes (388):
ABCA10, ABCC9, ABHD17C, ACOX2, ACP7, ACTL8, ADAMTS5, ADCYAP1R1, ADD3, ADGRG3, ADIPOR2, AFAP1L1, AGO1, AHNAK2, AKAP1, ALX1, ALX3, ANKRD2, ANKRD27, AOC3, AP3B1, APBB1IP, ARHGAP36, ARHGEF38, ARID3B,
ARIH2, ARL5C, ARMC12, ART1, ASMT, ASTE1, ATP5MGL, AWAT1, B4GALNT1, B4GALNT4, B4GALT2, BAALC, BAIAP3, BANK1, BDKRB2, BEAN1, BMI1, BMP2, BRINP2, BRINP3, BTLA, BTRC, C1orf174, C1orf87, C7orf25,
C7orf33, CA1, CABP4, CACNA1F, CADPS2, CAPN9, CCDC170, CCDC175, CCDC190, CCDC194, CCDC38, CCDC40, CCNF, CCNK, CD200R1L, CD248, CD53, CDH3, CDH6, CDHR1, CDKAL1, CEP85L, CES3, CETN3, CFAP68,
CHD1L, CHD5, CHRM5, CHRNA9, CLDN23, CLEC4C, CLNK, CLUL1, CMTM1, CNDP1, CNGA4, CNGB3, CNTFR, CNTN1, CNTNAP1, COQ6, CORO6, COXFA4L2, CREB3L1, CSF3R, CSKMT, CTNNBIP1, CTSO, CXCL14, CXorf58,
CYP27A1, CYP3A5, CYP4V2, DCAF12L2, DCAF4L1, DES, DKK2, DLG4, DNAH1, DNAH2, DNAH5, DYDC2, DYNC2I1, DZANK1, EBF4, ECSIT, EDAR, ENTPD8, EPX, ERICH2, F8, FAM163A, FAM3D, FARP1, FBXO15,
FBXO8, FCER1G, FGB, FLACC1, FNIP2, FOXI2, FRMD1, FTO, FUBP1, FYB2, GABRB1, GABRR1, GABRR2, GALC, GALE, GIP, GLIS1, GOLGA6L10, GOLGA6L4, GOLGA8O, GP1BB, GPAT3, GPM6B, GPR12, GPR179,
GPR87, GRAMD1C, GRAMD2A, GRIN2B, GRIP2, GRIPAP1, GRPR, GSTT2, GUCA2A, GUCY2C, GUSB, H1-6, HADH, HAS1, HCFC1, HCK, HHIPL1, HNRNPA1L2, HOMEZ, HS6ST3, HSD17B3, HTR1D, HYKK, ICAM4, IDI2,
IER5L, IFIH1, IL17D, IL18R1, IL6R, IPO9, ITIH4, ITPRIPL1, KCNAB3, KCNE5, KCNJ4, KCNK4, KCTD4, KLRF1, KSR1, LARP4B, LCN12, LCN2, LECT2, LGALS2, LGALS7B, LHX4, LIMS2, LIPH, LOC124909439,
LRMDA, LRRC46, LRRN1, LTN1, LY6G5C, MACROD1, MAEL, MAGEA12, MBTD1, MCTS2, MEP1B, MFSD8, MGAM, MROH7, MRPL20, MYEOV, MYO15B, MYO3B, NAP1L5, NBPF20, NCOA6, NLRP2, NPBWR1, NRG4, NSD2,
NTM, NUAK2, NUDT4B, NUP43, NYNRIN, OCA2, OGDH, OLFML1, OLIG1, OR10A3, OR2A14, OR2A7, OR52H1, OTP, OVCH2, OXTR, PABPC1L2B, PADI2, PANK4, PAPSS1, PAQR8, PAX5, PCDH12, PCDHA1, PCDHB16,
PDE1A, PEAK3, PEAR1, PEBP4, PGBD4, PIGZ, PKP1, PLCXD3, PLK3, PLPPR3, PNPLA5, POU3F4, PRB2, PRDM7, PRICKLE2, PRKG2, PRMT5, PROM2, PRPF6, PRR29, PRSS21, PTGER2, PTGER4, PTGR3, PTGS1,
PTH2R, PTPRC, PTPRJ, PVALEF, PWWP3B, PYGO1, PYHIN1, RAB17, RAI1, RAI2, RAMP1, RASA1, RASSF9, RBFOX1, RBM46, RECQL, RFC1, RFX4, RIPOR1, RIPOR2, RNF135, RNF222, RORC, RP1L1, RPL35,
RRP1B, RXRB, RYR2, S1PR5, SAMD10, SAMD15, SAXO5, SCML1, SEC14L6, SEMA4D, SEMA6B, SERPINE3, SHISA5, SIRAL2, SLC22A13, SLC23A3, SLC25A27, SLC25A45, SLC27A3, SLC36A2, SLC39A10, SLC52A1, SLC71A2, SMCO2, SMIM18,
SMIM24, SMPD1, SMYD1, SNAI1, SND1, SOX18, SP140, SPATA12, SRRM5, STAMBP, STK26, SULT1A1, SYK, SYNGR1, SYNPO, SYTL5, TBKBP1, TBX1, TBX15, TCAIM, TCP11L2, TECTA, TERB1, TESK1, TGM1,
TGM4, TLN2, TMEM187, TMEM200B, TMEM254, TMEM54, TMEM61, TMEM71, TMEM81, TNFAIP3, TNFRSF18, TRA2A, TRPM1, TSSK6, TYRP1, UAP1L1, UBIAD1, UCMA, UFSP1, WARS2, WBP4, WFDC8, WFS1, XPO4, ZAP70,
ZBTB26, ZEB1, ZFP57, ZFYVE16, ZNF230, ZNF25, ZNF358, ZNF404, ZNF432, ZNF471, ZNF671, ZNF841, ZSCAN5A
